Organism: Homo sapiens
Source: ChEA3 benchmark signatures
Content: genes that go up after a single transcription factor is knocked out, knocked down or overexpressed (GEO study)

Genes (82):
SLC1A4 GSTP1 ATF4 GNAS BMPR2 SLC25A21 RPL12 GARS1 SLC7A1 ABR AARS1 MT-CO2 FN1 MTHFD2 SEC14L1 PSAT1 PTP4A1 EPHA4 EEF1A1 HMGCS1 MARS1 EGLN1 RPLP0 QKI GM2A
RPL35A ADGRG1 RPS3 SLC1A5 PMEL ACSL3 RPL3 YARS1 PHC2 FARP2 MTRNR2L12 ATP11A SLC7A5 RACK1 RPS8 NR4A1 FADS1 PHGDH RPL13A MT-ND4 NIN MT-ND2 RPL4 RPL31 MTCO3P12
SDC3 RPS4X TRIB2 SHMT2 MT-ATP6 EPG5 SLC26A4 AHCY FZR1 MT-CYB KDM1A MOGAT1 ITPR1 IVNS1ABP PDE3A ANKRD27 ASNS CTNNB1 ETV5 RCN1 IDH1 TRIB3 MTATP6P1 RPL15 RPS14
WARS1 ZNF703 DCT RPL18A MT-ND4L EEF1G RPL37A

Experiment: JUNB KO MEL888 HUMAN GSE98867 RNASEQ UP
